Organism: Mus musculus
Source: PROGENy, top 500 responsive genes
Method: consensus signature learned from many pathway perturbation experiments; genes are ordered by significance

Genes that rise when the pathway is active (339):
- Ccl20: weight 36.70
- Tnfaip3: weight 28.37
- Il6: weight 21.77
- Icam1: weight 18.37
- Bcl2a1a: weight 14.42
- Nfkbia: weight 11.44
- Slc2a6: weight 9.73
- Nfkb1: weight 9.51
- Nfkbie: weight 8.21
- Ninj1: weight 8.01
- Relb: weight 7.78
- Nfkb2: weight 5.52
- Cd83: weight 10.45
- Ticam1: weight 3.49
- Cxcl2: weight 23.42
- Cxcl1: weight 23.42
- Ripk2: weight 5.98
- Inhba: weight 12.47
- Csf2: weight 5.90
- Dram1: weight 9.55
- Traf1: weight 10.34
- Irak2: weight 5.34
- Tnf: weight 18.64
- Msc: weight 6.36
- Ikbke: weight 3.34
- Gch1: weight 14.03
- Il1a: weight 8.11
- Bid: weight 4.73
- Ptx3: weight 21.25
- Ehd1: weight 5.87
- Cflar: weight 4.02
- Sdc4: weight 8.15
- Tnip2: weight 3.31
- Map3k8: weight 7.40
- Il1rn: weight 5.15
- Cyld: weight 2.77
- Il23a: weight 2.07
- Ccl12: weight 17.57
- Kynu: weight 6.40
- Stat5a: weight 3.99
- B4galt1: weight 2.54
- Il1b: weight 21.66
- Ifnar2: weight 4.68
- Nkx3-1: weight 2.37
- Cfb: weight 6.31
- Trip10: weight 4.17
- Csf3: weight 4.90
- Irf1: weight 12.70
- Tnfrsf9: weight 6.00
- Cxcl5: weight 8.73
- Nfkbiz: weight 15.12
- Cd40: weight 3.52
- Olr1: weight 7.84
- Efna1 (ephrin A1): weight 11.43
- Ltb: weight 3.19
- Ebi3 (Epstein-Barr virus induced gene 3): weight 7.55
- Il7r: weight 8.81
- Ube2z: weight 2.15
- Socs3: weight 4.51
- Elovl7 (ELOVL fatty acid elongase 7): weight 8.79
- Tifa: weight 5.14
- Nfkbib: weight 2.07
- Kmo: weight 3.97
- Ankle2: weight 2.21
- Necap2: weight 2.44
- Tnfaip6: weight 19.18
- Ppp4r4: weight 2.43
- Rnf19b: weight 6.71
- Hivep2 (human immunodeficiency virus type I enhancer binding protein 2): weight 3.95
- Sod2 (superoxide dismutase 2, mitochondrial): weight 11.16
- Ankrd33b: weight 4.49
- Sgpp2: weight 7.42
- Birc2: weight 4.01
- Slc11a2: weight 2.69
- Prdm1: weight 4.42
- Slc41a2: weight 4.92
- Il15: weight 5.15
- Cd80: weight 3.80
- Marcks: weight 4.76
- Ifih1 (interferon induced with helicase C domain 1): weight 6.04
- Edn1: weight 6.23
- Clic4: weight 4.16
- Rela: weight 1.93
- Dennd5a (DENN domain containing 5A): weight 3.74
- Plau: weight 7.41
- N4bp1: weight 2.72
- Dtx2: weight 2.39
- Dapp1: weight 2.78
- Cldn1: weight 6.42
- Il15ra: weight 5.49
- Ampd3: weight 5.38
- Rnd1: weight 3.77
- Serpina3f: weight 7.01
- Serpina3m (serine (or cysteine) peptidase inhibitor, clade A, member 3M): weight 7.01
- Serpina3c: weight 7.01
- Mrgprx1: weight 6.80
- Mrgpra4: weight 6.80
- Mrgpra6: weight 6.80
- Mrgprx2: weight 6.80
- Mmp10: weight 6.29
- Cd70: weight 2.84
- Gpr132: weight 2.57
- Rhcg: weight 2.33
- Uxs1: weight 3.62
- Zc3h12c: weight 3.75
- C3: weight 8.24
- Noct: weight 3.92
- C1qtnf1 (C1q and tumor necrosis factor related protein 1): weight 3.84
- Panx1: weight 3.31
- Bmp2 (bone morphogenetic protein 2): weight 5.94
- Tcim: weight 5.37
- Pstpip2: weight 4.04
- Tymp: weight 3.20
- Junb: weight 6.26
- Dnaaf1 (dynein, axonemal assembly factor 1): weight 2.32
- Rap2c: weight 2.72
- Tap1 (transporter 1, ATP-binding cassette, sub-family B (MDR/TAP)): weight 7.08
- Apba3: weight 1.67
- Ier3: weight 11.74
- Chst2: weight 2.89
- Gsap: weight 4.09
- Csf1: weight 3.32
- Cd82: weight 3.81
- Nfe2l3: weight 3.82
- Abtb2: weight 2.32
- Lyn: weight 3.67
- Irgq: weight 1.43
- Nbn: weight 3.11
- Mmp12: weight 4.28
- Pim3: weight 5.68
- Itgb8: weight 3.61
- Sqor: weight 4.54
- Tank: weight 2.27
- Slc39a8: weight 2.77
- Ptgir: weight 1.33
- Icosl: weight 2.08
- Gbp2: weight 7.37
- Irak3: weight 1.64
- Sqstm1: weight 2.90
- Wnt5a: weight 3.70
- Socs1: weight 2.78
- Rnf144b: weight 4.74
- Ets1: weight 3.33
- Tnc: weight 3.17
- Mmp9: weight 8.33
- Il12b: weight 6.70
- Plaur: weight 5.13
- Ppp1r15a: weight 5.86
- Il18r1: weight 3.03
- Clec4e: weight 1.87
- Cd69: weight 4.95
- Rigi: weight 6.85
- Lactb: weight 3.15
- Cyp7b1: weight 3.33
- Upb1: weight 1.27
- Cdc42ep2: weight 2.45
- Src: weight 1.19
- Bmal2: weight 3.01
- Susd6: weight 4.73
- Optn (optineurin): weight 4.12
- Rhbdf2: weight 2.86
- Lrp12 (low density lipoprotein-related protein 12): weight 2.99
- Coxfa4l3: weight 19.32
- Tnfaip1: weight 2.09
- Sbno2: weight 1.72
- Pla2g4c (phospholipase A2, group IVC (cytosolic, calcium-independent)): weight 2.02
- Nampt: weight 5.99
- Cd274: weight 7.00
- Ptgs2: weight 12.47
- Tslp: weight 3.70
- Cthrc1: weight 5.95
- Srgn (serglycin): weight 2.90
- Cxcl10: weight 24.13
- Slc25a37: weight 2.23
- Fez1: weight 2.28
- Il6st: weight 2.27
- Arl5b: weight 4.11
- Btg3: weight 2.28
- Parp12: weight 4.76
- Usp12 (ubiquitin specific peptidase 12): weight 2.22
- Nipal4: weight 2.65
- Trim47: weight 3.10
- Tmem106a: weight 1.75
- Serpinb2: weight 8.99
- Irf7: weight 5.08
- Clec2d: weight 1.93
- Clec2h: weight 1.93
- G0s2: weight 8.54
- Cyp27b1: weight 3.19
- Bdkrb1: weight 3.22
- Fmnl3: weight 2.90
- Lif: weight 6.61
- Nectin2: weight 1.84
- Usp43: weight 2.29
- Slc31a2: weight 3.23
- Casp7: weight 2.94
- Traf3 (TNF receptor-associated factor 3): weight 2.20
- Chmp4b: weight 1.72
- Hck: weight 3.44
- Gramd1a: weight 2.77
- Adprh: weight 1.27
- Lhfpl6: weight 2.08
- Peli1: weight 3.50
- B4galt5: weight 3.12
- Ccl4: weight 15.71
- Patl1 (protein associated with topoisomerase II homolog 1 (yeast)): weight 1.86
- Btn2a2: weight 1.29
- Myo10: weight 2.54
- Gp1ba: weight 1.62
- Isg20: weight 6.73
- Nr4a3: weight 3.83
- Neurl3: weight 3.50
- Atp2b1: weight 3.76
- B2m (beta-2 microglobulin): weight 2.17
- Scarf1: weight 1.30
- Rilpl2: weight 2.99
- Rap1b: weight 2.06
- Msantd3: weight 2.81
- Mmp13: weight 4.46
- Ffar2: weight 2.17
- Dhx58: weight 2.81
- Cant1: weight 1.93
- Ctss: weight 3.95
- Rcan1: weight 2.60
- Grina: weight 2.06
- Ch25h: weight 3.29
- Ifit3: weight 10.48
- Six5: weight 0.92
- Cd48: weight 2.03
- Kcnj2: weight 5.13
- Maff: weight 6.35
- Ccl19: weight 2.82
- Kdm6b: weight 3.22
- Ptafr: weight 2.18
- Samsn1: weight 2.19
- Lamb3: weight 4.29
- Stard5: weight 2.56
- Dcun1d3 (defective in cullin neddylation 1 domain containing 3): weight 2.48
- Gpr176: weight 1.93
- Ereg: weight 4.27
- Traf2: weight 1.20
- Trim36: weight 1.52
- Vnn1: weight 2.35
- Mreg: weight 2.63
- Tlnrd1: weight 2.27
- Nfkbid: weight 1.94
- Ncoa7: weight 2.28
- Ccnl1 (cyclin L1): weight 2.08
- Akr1b1: weight 4.36
- Rhbdl2: weight 2.46
- Zbtb17: weight 0.91
- Ppard: weight 1.38
- Slc25a28: weight 1.95
- Csrnp1 (cysteine-serine-rich nuclear protein 1): weight 4.60
- Ptger4: weight 3.68
- Gbp5: weight 4.82
- Gna15: weight 1.76
- Pik3r5: weight 1.00
- Zxdb: weight 1.79
- Irf2: weight 2.79
- Ptpn1: weight 1.09
- Pla1a: weight 2.12
- Atf5: weight 1.47
- Syngr3: weight 2.67
- Pik3ap1: weight 2.18
- Mmp14 (matrix metallopeptidase 14 (membrane-inserted)): weight 2.01
- Mtf1: weight 1.97
- Chst7: weight 1.79
- Ido1: weight 7.40
- Sdcbp: weight 2.24
- Tnfsf9: weight 3.74
- Arid5a (AT-rich interaction domain 5A): weight 1.58
- Ets2: weight 2.99
- Rnf207: weight 0.69
- Slc7a2: weight 2.20
- Ccr7: weight 4.69
- Gbp3: weight 4.53
- Gbp7 (guanylate binding protein 7): weight 4.53
- Nod2: weight 1.83
- Slc1a2: weight 1.32
- Zbtb46: weight 0.92
- Parp14: weight 2.94
- Cebpd: weight 3.47
- Slc12a7: weight 2.66
- Gata6: weight 1.98
- Mmp19: weight 1.30
- Ppp1r18: weight 2.54
- Sav1 (salvador family WW domain containing 1): weight 2.13
- Oas3: weight 4.31
- Slc9a8: weight 1.54
- Lgalsl: weight 2.30
- Il10ra: weight 3.73
- Casp4: weight 1.71
- Etv3: weight 1.32
- Litaf: weight 1.86
- Ece1: weight 1.90
- Nab1: weight 1.53
- Nrp2: weight 1.66
- Ppif: weight 3.58
- Ccrl2: weight 4.58
- Plek: weight 2.31
- Mx2: weight 9.05
- Rab8b: weight 2.09
- Adam17: weight 1.69
- Tnfsf8: weight 1.44
- Tubb2a (tubulin, beta 2A class IIA): weight 4.23
- Tubb2b: weight 4.23
- Slco3a1: weight 2.04
- Slfn5: weight 4.01
- Oasl1: weight 6.51
- Tab2: weight 1.20
- Ccl9: weight 1.41
- Serpinb8: weight 1.99
- Adamdec1: weight 4.08
- Hrh1: weight 1.99
- Lamp3: weight 6.13
- Bdkrb2: weight 1.76
- Nub1: weight 1.24
- Efnb1: weight 1.11
- Serpina1a: weight 1.76
- Serpina1e: weight 1.76
- Serpina1b: weight 1.76
- Serpina1d: weight 1.76
- Ptger2: weight 2.30
- Arhgap31: weight 2.64
- Aqp9: weight 3.40
- Srsf12: weight 1.13
- Layn: weight 1.15
- Fut4: weight 1.95
- Isg15: weight 8.56
- Skil: weight 1.83
- Psen1: weight 1.05
- Traf4: weight 1.48
- Rbms1 (RNA binding motif, single stranded interacting protein 1): weight 1.81
- Cxcl16: weight 2.87
- Tlr7: weight 0.89
- Tnfrsf10b (tumor necrosis factor receptor superfamily, member 10b): weight 1.99
- Nanos3: weight 0.90
- Znfx1: weight 3.47

Genes that fall when the pathway is active (161):
- Polg2: weight -2.33
- Cebpa: weight -3.74
- Thap11: weight -2.16
- Bag4 (BCL2-associated athanogene 4): weight -1.99
- Abhd10: weight -2.75
- Pip4p2: weight -3.17
- Nprl2: weight -1.15
- Rnf125: weight -2.94
- Naa16: weight -1.51
- Tex2: weight -2.35
- Thyn1: weight -2.28
- Rhobtb2: weight -1.48
- Zyg11b (zyg-ll family member B, cell cycle regulator): weight -2.55
- Clpx: weight -1.78
- Jade1: weight -2.54
- Xpa: weight -1.82
- Mblac2: weight -2.17
- Zhx3: weight -1.08
- Hltf: weight -2.71
- Sdhaf1: weight -1.45
- Gga2 (golgi associated, gamma adaptin ear containing, ARF binding protein 2): weight -1.26
- Aldh3a2: weight -2.20
- Prag1: weight -3.92
- Osgepl1: weight -2.39
- Lias: weight -2.43
- Pwwp3a: weight -1.30
- Irf4: weight -1.30
- Pdik1l: weight -2.75
- Pip4k2b: weight -0.86
- Pdhb (pyruvate dehydrogenase (lipoamide) beta): weight -1.64
- Ints8: weight -1.62
- Prkacb: weight -2.29
- Ndufb5: weight -1.59
- Slc35a1: weight -2.20
- Ankmy2: weight -2.12
- Ccdc51: weight -2.02
- Slc25a38: weight -1.52
- Abcc5 (ATP-binding cassette, sub-family C member 5): weight -1.47
- Hadh: weight -1.99
- Ptcd3: weight -1.42
- Cnot7: weight -1.27
- Eif3l: weight -1.51
- Vps26b (VPS26 retromer complex component B): weight -1.53
- Ppil3: weight -1.82
- Dis3l: weight -2.50
- Crtap: weight -1.50
- Mterf2: weight -2.08
- Gpd1l: weight -3.46
- Rita1: weight -1.37
- Gde1: weight -1.92
- Dbt: weight -1.33
- Naa40: weight -1.76
- Luc7l3: weight -1.30
- Frat2: weight -2.82
- Frat1: weight -2.82
- Pura: weight -1.00
- Iars2: weight -1.63
- Sdhaf3: weight -2.25
- Prepl: weight -1.64
- Trit1: weight -1.57
- Asb13: weight -1.95
- Btbd1: weight -1.22
- Imp3: weight -2.19
- Rgs14: weight -1.07
- Nudt16: weight -1.21
- Mllt10: weight -0.90
- Ubac1: weight -1.48
- Ppp2r5a: weight -1.16
- Pla2g12a: weight -1.80
- Cstf1: weight -1.58
- Aggf1: weight -1.22
- Rprd2 (regulation of nuclear pre-mRNA domain containing 2): weight -1.43
- Afg3l2: weight -0.98
- Mrps30: weight -1.64
- Snx30: weight -3.20
- Cetn3: weight -1.95
- Ormdl1: weight -1.44
- Aste1 (asteroid homolog 1): weight -1.66
- Hhex: weight -2.88
- Xpo7 (exportin 7): weight -1.07
- Mis18bp1: weight -2.06
- Syk (spleen tyrosine kinase): weight -1.19
- Adh5: weight -1.40
- Rgs18: weight -2.50
- Erlin2: weight -1.39
- Lyl1: weight -1.40
- Metap1: weight -1.72
- Ptpn4: weight -1.21
- Zzz3: weight -1.42
- Cxcr2: weight -1.84
- Cxcr1: weight -1.84
- Strbp: weight -1.45
- Eci2: weight -1.70
- Eci3: weight -1.70
- Ctcf: weight -1.33
- Tmem192: weight -1.87
- Mfng: weight -1.09
- Mdh2: weight -1.26
- Smad5: weight -1.61
- Fbxo9 (F-box protein 9): weight -1.16
- Nars2: weight -2.08
- Gpatch1: weight -1.33
- Zfyve21: weight -1.42
- Atg4c: weight -2.53
- Rpe: weight -1.19
- Cat: weight -1.83
- Arv1: weight -1.25
- Gspt2: weight -1.70
- Nr2f2: weight -2.07
- Eif4ebp2: weight -1.26
- Ctnnbip1: weight -1.45
- Hdac3: weight -1.18
- Ralbp1 (ralA binding protein 1): weight -1.09
- Tnrc6b: weight -1.93
- Ptcd2: weight -1.51
- Fam117b: weight -1.93
- Glrx5: weight -1.65
- Henmt1: weight -1.58
- Rnf166: weight -1.91
- Zfp652: weight -2.42
- Scai (suppressor of cancer cell invasion): weight -1.44
- Gimap6: weight -1.14
- Ppp1cc: weight -1.98
- Spin1: weight -1.41
- Ndufa8: weight -1.23
- Ccr2: weight -1.75
- Slc60a2a: weight -1.04
- Hmg20a: weight -1.51
- Ptgr3: weight -1.43
- Cnih1: weight -1.47
- Pcyox1: weight -2.67
- Tshz1: weight -2.79
- Upf2: weight -1.36
- Inpp5d: weight -1.31
- Ranbp6: weight -1.91
- Sltm: weight -1.36
- Cbr4 (carbonyl reductase 4): weight -1.71
- Sox12: weight -1.23
- Mgme1: weight -2.31
- Cideb: weight -1.29
- Pla2g15: weight -1.66
- Pex19: weight -1.13
- Fam78a: weight -2.14
- Tomm20: weight -1.45
- Ago1: weight -1.10
- Adamtsl4 (ADAMTS-like 4): weight -1.24
- Pex1: weight -1.58
- Klhl8: weight -1.61
- Chd9: weight -1.25
- Bola1 (bolA family member 1): weight -1.35
- Zfp692: weight -1.37
- Herc2 (HECT and RLD domain containing E3 ubiquitin protein ligase 2): weight -1.78
- Fzd3: weight -1.69
- Ccdc125: weight -1.58
- Dph5: weight -1.60
- Brcc3: weight -1.77
- Lta4h: weight -2.14
- Otulinl: weight -1.64
- Ciao2a: weight -1.71
- Impa2: weight -2.78
- Rmnd1: weight -1.79

Pathway: NFkB
